CPC004 MCF7 6H-ch 55-10.0
Homo sapiens, Enrichr library LINCS L1000 Chem Pert

Set type: genes differentially expressed after treatment with a drug or compound
Resource: https://clue.io/

Up-regulated or higher (82):
C2CD5, ACSBG1, ACTG1, APIP, ABCE1, BTBD2, GOLGA2, CRY2, TMCO1, PTK2B, ERGIC3, API5, METTL4, MYO1F, GABRB3, DDX31, ABCA4, AJAP1, PLCE1, APBB2, ZNF148, DTL, CPD, USP14, ID3,
PROS1, ANKRD12, CELF2, LMF2, TP53BP1, EPCAM, CLOCK, MBNL2, NAV2, FGA, KCND3, CLN3, TRIM13, C2orf68, LOXL1, NOC2L, GATA3, GGA2, PPFIBP2, EAPP, RECK, AURKA, MTHFD2, CD81, HNF4G,
BSPRY, H3C11, CRTC3, HSP90B1, ADH5, ZNF586, BNC2, UCP3, LOC100170939, KANSL1L, RPAP1, ALDOB, PPIA, DICER1, ADK, ASRGL1, HNF4A, CDHR1, ERLIN1, MAP2K4, IGHM, ITGB5, MAPKBP1, TMEM258, EP300,
B9D2, MISP, NREP, ABCA1, RITA1, BHLHE40, ARHGEF16

Down-regulated or lower (41):
ACRV1 ACTB ALDOC ANKRA2 ARHGAP35 ASGR2 ATP6V0C ATXN2L BBS4 BPESC1 BRD3OS CADM4 CAPN9 CASP10 CBX8 CCDC33 CPSF7 CRKL CYP51A1 DBP DCP1A DCPS DKC1 DNAJC1 EPB41L1
FSTL3 GPR161 GPR88 IFNA2 LOC644450 LSM14A MAP2K3 MARS1 NOSIP NR0B1 NR0B2 OCM2 OXA1L SKIC2 TAOK2 TRAPPC6A
